Organism: Homo sapiens
Source: Enrichr library RNAseq Automatic GEO Signatures Human
Set type: genes differentially expressed between conditions of a GEO RNA-seq study

Up-regulated or higher (250):
PCDH7, PTPRH, WNK4, IDH1, SPOCD1, SERPINB1, FXYD3, TXK, HGF, ROBO1, ATP2B4, A2M, KIAA1217, CD34, PTGES, TRNP1, CCL2, PHLDA1, CDH5, SPATS2L, ITGA2, ITGAL, ITGA3, TRIB1, LTBP3,
SPN, PHC2, LAMA4, BCL9, LIF, SAMD9, NCOR2, GPRC5A, PLP1, EMP2, TLCD4, SNTB1, SLC9A5, LEFTY1, HMGA1, ANGPTL4, LAPTM5, SEMA7A, INPP5F, MT-ATP8, LIMCH1, ARHGAP29, CHST11, PAK6, KLK6,
HAS3, TGFA, CCDC33, MT-CO3, EPB41L1, LOXL4, HOXA4, SPTBN1, PMEPA1, CTC-429P9.4, IKZF1, FAM20C, PI15, ZNF385A, ABCC3, GPRC5B, RFFL, NIPAL1, LAD1, ARHGAP26, EGR3, HOXA5, SEC14L2, NANOS1, MPRIP,
KIF21B, GDNF, BHLHE40, ATOH8, FZD1, PDLIM4, CDC42EP4, GPAT3, NPC2, MT-ND2, RP11-500M8.7, COL4A1, GJA5, SLA2, CNTNAP3B, EML5, PRRX1, ATP9A, ZNF92, PCDH1, LHFPL2, SMIM11B, NRIP1, PLAT, H2BC6,
SLC16A5, TSPAN14, NMNAT2, CPA4, VWA1, ROR1, AQP7, ACP6, MT-ND5, MT-ND1, MMP16, SEMA3A, PPARG, TGFBI, GDF15, LFNG, INAVA, LPIN2, PRICKLE1, CLDN4, DAAM2, GNAO1, TLR4, SLC9A7, MT-ND6,
CORO2B, CD58, MT-ND4, AP000769.1, CNTNAP3P2, DHRS3, PPEF2, TFPI2, RBPMS, TINAGL1, TBX3, PLIN4, AKAP9, ITM2A, HAS2, SERPINA5, JAK3, CUL4B, OPHN1, STRA6, SDC3, MAP3K9, SKAP2, TFAP2B, ANKH,
COLEC12, C3, ISLR, ST3GAL4, FGF12, NRP1, SLC5A3, SMAD3, FUT8, ITGA4, UCN2, PHACTR1, LIFR, FLNB, EFNB2, AQP3, H3C8, SLC22A4, ITGB3, TIMP3, AP3B2, AC007192.4, CERKL, FERMT3, PARP14,
PDK4, IGFBP5, AFF1, TMEM47, MT-CYB, STARD13, AKAP12, TIAM1, C1orf226, RIMBP3C, IFFO2, GAREM1, TGFBR2, NREP, FAM86DP, MARCKS, EGR1, HIVEP3, CAPN5, TMEM184A, ADAM12, RP11-667F9.1, IL1RAPL1, NBPF14, SULF2,
HAPLN1, ACSL3, KALRN, NRP2, FAM3C, HOXC13, PHLDB2, MT-CO2, MT-CO1, MT-ATP6, ABTB2, TGM2, TF, RHOU, APOL6, C11orf86, ZBTB18, SERPINA3, ITPK1, TNFRSF1A, TRAF1, RAPGEF3, VSIR, ZNF436, ADAM19,
FAM78B, CARD6, STAB1, BTG1, LOXL2, CCDC144BP, ELF3, BMP6, CNTNAP3, B3GNT7, SLC26A2, TMED7-TICAM2, ITGA2B, DOCK11, AP1S2, FOSB, ZBTB38, GDE1, ESM1, PLLP, WARS1, CMTM7, TMCC3, FRMD4A, CRISPLD2

Down-regulated or lower (250):
NKX2-5, ERF, PLK1, MTHFD1L, PLIN3, UBE2QL1, OLFML3, F2R, PDXK, GCLM, KLC1, KHK, UBE2S, SYNC, CORO1B, AIF1L, ZNF217, NR4A1, PDLIM2, RUMY3, HMGB3, DBNDD2, MCTP1, LMNA, PRR5,
CARMIL2, LRFN4, HES2, DNAJB4, PHLDA2, TRIP10, CRIP2, FAAP20, STC2, PSRC1, HAND2, HSPB1, ZIC2, GLIS2, DKK1, CTDSPL, ABHD17C, ZNF48, TUBB3, CYTH3, NFKBIE, FAM167A, DUSP14, MXD4, ZFP42,
MISP, LDLR, FZD2, ZNF860, RTN4RL1, SNAPC1, NTSR1, MVK, TLE1, RAB20, CCNA1, ADM, KRT17, TBC1D2, PMF1-BGLAP, SERPINB5, FOXD1, WNT5B, TRAF4, ALPK2, KRT6A, TIPARP, METRNL, TCP1, SAP30,
TACC2, VPS4A, UAP1L1, RALA, ING1, MEOX2, TAMALIN, SAV1, AOPEP, CCND1, SBSPON, F2RL1, FERMT2, ODC1, FAM174A, CXXC5, RELB, DEPDC7, PALM3, IRS2, VGF, CORO1C, SSUH2, ADISSP, UBBP4,
AJUBA, SOX12, LHX4, TICAM2, FSTL3, MGLL, ANKRD1, IL24, HES4, THBS1, MAF, DUSP4, KLF6, RAB2A, AC012501.3, AURKA, PTEN, FJX1, PPP1R18, FLT1, HMOX1, IER3, CAMKK1, COL19A1, TGFB1I1,
ERCC6, GAB2, LGR5, F3, SERTAD4, MVD, DLX2, CTXN1, CCN3, EEF1A2, AP1S1, CXCL1, OSR2, STX8, POU3F2, RP11-726G1.1, TUBB6, PPEF1, RAB38, PTMS, HOXB2, CHRM1, CAVIN1, TSEN34, SLITRK6,
HPS6, JUND, AJAP1, TUBA1A, PALLD, NHERF2, DOK7, NKIRAS1, TPM4, FZD8, SWAP70, CCN1, SIX1, FGFBP1, CSRP2, TXNRD2, CCDC85C, HMGCS1, DBNDD1, CNN2, TM4SF1, EHD2, WTIP, KRT16, KRTAP2-3,
RP11-577H5.5, MAFG, MATN3, DOK1, CXCR5, LAMB3, ERRFI1, CAST, SAT1, SPRY1, INSIG1, PIK3CD, SECTM1, ZFTA, ZBED11, MAFK, MMP17, ZNF581, AK5, GDA, CDC20, CEMIP, CD99, NNMT, HSPA1A,
HK2, TSSC4, HHEX, C7orf25, KLF2, CORO2A, KIFBP, UBE2C, PRR16, SORBS2, EZR, IER5L, SOX11, JMJD6, NUAK1, RGS3, MAFF, GAS2L1, RGS16, CDKN1C, PRSS23, TCEA1, CT45A10, MLF1, MYH14,
PIM3, FST, MYLIP, HDAC5, CDC25B, KHDRBS3, C8orf58, GAGE12C, GAGE12D, C12orf75, ADORA1, FSCN1, KIFC3, NDRG1, COL8A1, ZBTB45P2, ROBO4, HSPA1B, DDR1, TFAP2C, HDAC9, TEAD4, AMOTL2, CKB, PITPNC1

Gene list: Synergy Mining Syngenet Genotype-Specific GSE109731 3
Study: GSE109731
